Set: ITPR1 knockdown 96h HCC515
Species: Homo sapiens
Database: Enrichr library L1000 Kinase and GPCR Perturbations
Set type: genes differentially expressed after knockdown, knockout, mutation or overexpression of the named gene
Resource: https://clue.io/

Up-regulated or higher (300):
ABCB11, ACOXL, ACTL8, ADAM3A, ADM2, AGBL3, ALDH7A1, ALG13, AMOT, ANGEL2, ANKMY1, ANKRD34C, AP4E1, ASCL2, ASMT, ASTN1, ATF6, ATP11A, ATP1B4, ATP2B3, ATP8A2, ATXN3L, B3GALT1, BACH1, BMP8B,
BNC1, BPTF, CACNB1, CARF, CATR1, CBLC, CC2D1A, CCNT1, CCR8, CDC23, CDH12, CDY1, CENPT, CFAP43, CFAP46, CFAP68, CHM, CHML, CHRNB3, CLCN4, CNOT2, COL8A1, CUL2, CWF19L1, CYP2U1,
DBH, DCTN1, DGKI, DIAPH2-AS1, DIAPH3, DKFZP434C153, DMP1, DNAJA3, DPF3, EHD3, EHMT1, ELAC1, ELOB, ENTPD3, EPB41L5, ESRRB, EXOC2, EXOC6B, EXOG, EXT2, FAM168A, FAM174B, FARSA, FASN, FBXO21,
FBXO4, FDPS, FEZ2, FNDC11, FOXD3, FRAS1, FYN, GCM2, GDPD5, GFM1, GH1, GML, GNAT2, GNLY, GP5, GPR75, GPR85, GPRASP3, GRM3, GRM5, GRM7, GTF3C5, H2AP, H3C6, HABP4,
HCG4, HCG4B, HCRTR1, HES2, HGFAC, HOPX, HRH4, HS3ST3B1, HSF2BP, HTR1E, HTR2C, ID2B, IFNA14, IFNA4, IGH, IKBKE, IL17A, IL4R, INSIG1, INVS, ITGB1, KIR3DL1, KLHL1, KLHL12, LEPR,
LIMA1, LMAN2, LOC100093698, LPCAT4, LPP, MACO1, MAGEB4, MAGIX, MC3R, MEAK7, MED6, MEOX2, MGAT5, MINDY2, MMP27, MOG, MROH9, MRPL57, MRTFA, MSH4, MTMR7, MTNR1A, MYL9, MYO7B, NCOR1,
NDUFAF5, NDUFB7, NINJ1, NIPSNAP3B, NKAPD1, NLE1, NOL3, NOL9, NPBWR2, NPRL3, NPY4R, NR2E3, NRDE2, NSUN7, NTNG1, OCLM, OMG, OPRM1, OR1F2P, OR2B2, OR2F1, OR2W1, OR7A5, OR7E19P, OR7E87P,
OTUD7B, P2RX3, PABPC4, PACC1, PAK1, PAX3, PCBP1, PCDH11X, PCDHA2, PCSK6, PDE1C, PDE6C, PGAP3, PLA2G10, PLCH1, PLP1, PLSCR2, PNLIPRP2, PNMA2, POLR1F, PPEF2, PPP1R26, PRDM9, PSD4, PSMD9,
PTTG2, PURG, QTGAL, R3HCC1L, RAB3GAP2, RAB9BP1, RAD21L1, RAD23A, RARS2, RBBP9, RBM4B, RC3H2, RECQL5, REST, RFPL1, RFPL1S, RFX3, RFXAP, RGS16, RGS19, RIMS3, RIN3, RNF185, RPAP1, RPS14,
RUNX1, SARDH, SCN4A, SEC24B, SEL1L, SENP6, SESN1, SFSWAP, SIRT3, SKIC3, SKIL, SLC17A4, SLC30A10, SMG7-AS1, SMIM2, SNCA, SPACA1, SPAM1, SPATA31F2P, SPICE1, ST6GALNAC5, STAMBPL1, STAP2, STXBP6, SUV39H2,
TAS2R7, TAS2R9, TCHH, TEF, TESK1, TIGD6, TIMM8A, TJP3, TMEM268, TMLHE, TNFAIP6, TNP2, TOPORS, TPD52L2, TRGV5, TRPC5, TRPM1, TRPM3, TRPM4, TRPS1, TTTY2, TXLNG, U2AF1, UPK1A, USH2A,
USP14, USP34, VAMP4, WDR18, ZBTB14, ZBTB6, ZFP64, ZKSCAN3, ZNF157, ZNF214, ZNF234, ZNF286A, ZNF355P, ZNF41, ZNF467, ZNF480, ZNF623, ZNF667, ZNF695, ZNF702P, ZNF780B, ZNF80, ZNF81, ZNRD2, ZPR1P1

Down-regulated or lower (300):
A1CF, AAAS, ABCC1, ABCD2, ABCD4, ABRAXAS2, ADAMTSL4, ADARB1, AFDN, AGFG2, AMBRA1, AMIGO2, ANKEF1, ANKRD55, AOC2, AP4M1, APBA1, ARF5, ARHGAP45, ARID4B, ARMC6, ASB4, ASIC1, ATP6V1E1, B3GALT4,
B9D2, BCL9, BCR, BICRA, BMP3, BRD8, BRF1, BTN2A3P, C11orf24, C11ORF48, C13ORF41, C2CD5, C3orf36, CACNA1S, CAPN2, CASK, CCDC30, CCDC40, CCDC70, CCL22, CEBPB, CENPB, CEP170, CFAP298, CFAP410,
CFAP70, CFL1, CHCHD3, CHRNA2, CLDN18, CLDN4, CLEC1A, CLIC1, CNGB3, CNTNAP2, COL13A1, CPA2, CRH, CROT, CSN3, CTC1, CYB561, CYP4F12, DCHS2, DDAH1, DENND1B, DIABLO, DMBT1, DNAJA4, DNAJB12,
DNAJC8, DNMBP, DPAGT1, DPEP3, DRC4, ECE2, EEF1A1, EGFR, EIF1B, EML1, ERBB3, ERI2, FGF23, FKBP15, FOXN1, FOXN3, GATA3, GC, GDF15, GDF5, GNAS, GOLGA8G, GPR173, GTF2H3, GUCY1A1,
H4C4, HAPLN2, HARS2, HDAC3, HIVEP3, HMG20B, HNRNPM, IER3, IFNA10, IFNA7, IFRD2, IGF2R, IHH, IKBKG, IL36R, INTS13, INTS5, IP6K1, IPO4, ITGA2, JRK, KCNK5, KIR3DL3, KLHDC2, KRT18,
KRT34, KRT37, KRT38, LAMC3, LGALS4, LHX1, LIMK1, LINC03124, LOC100506571, LOC157562, LOC441204, LTA, LY6G6E, MACROH2A1, MARCO, MBD3, MEAF6, MED27, MED8, MICA, MIS12, MNMIP1, MOSPD3, MTHFD1, MTO1,
MUL1, MYDGF, NAA35, NACA2, NAGLU, NDUFA13, NDUFA9, NECTIN1, NETO2, NEUROG1, NFKBIL1, NFS1, NIF3L1, NISCH, NKX2-8, NOP14, NPFFR1, NPTX2, NR1D2, NRG1, NUDC, NUP188, NXT1, OGG1, OR12D2,
OSBP, OTOF, P2RX6, P2RY4, PADI1, PAK4, PAQR4, PARPBP, PC, PFKFB1, PIDD1, PLAAT3, PLCG1, PLCL2, PLEKHA5, PLEKHM2, PLIN2, PML, PNPLA6, POLA1, POLR2C, POLR3D, POMGNT1, POU3F3, PPP1CA,
PRIM1, PSG7, PTOV1, PVT1, PXN, RAB5A, RAB8B, RAP1GAP, RASSF1, RBM26, RCE1, RER1, RERE, RGCC, RIPK4, RNF126, RPGRIP1, RPL19, RPL23A, RPL23AP53, RPL27, RPL39, RPL39L, RPL41, RPL9,
RPS18, RPS23, RPS24, RPS2P45, RPS3A, RPS6KB1, RPSA, RUNX2, SAFB, SARS1, SCRN1, SDC1, SDF4, SETD4, SH2B1, SLC18A3, SLC25A30, SLC29A3, SLC38A12, SLC4A2, SLC7A8, SMAD6, SOD3, SRGAP3, SUOX,
SYMPK, SZRD1, TBK1, TCF15, TCP10L3, TES, TIMP1, TMEM134, TMEM222, TMEM39A, TMEM87A, TNR, TOR3A, TRAF6, TRAPPC8, TRIM3, TRIM46, TTK, TTLL7, TUBA1A, TUBB2A, TXNIP, TYW2, UBOX5, UIMC1,
VAPB, VGLL4, VIM, VTN, WDHD1, WDR25, WDR59, WLS, YAF2, YIPF2, YLPM1, ZC3H12A, ZFHX2, ZKSCAN4, ZNF197, ZNF208, ZNF212, ZNF215, ZNF358, ZNF428, ZNF446, ZNF576, ZNRF4, ZRSR2, ZSCAN5A
